Organism: Homo sapiens
Source: Harmonizome dataset Carcinogenome Chemical Perturbation Carcinogenicity Signatures
Set type: small molecule perturbation
Association: gene-small molecule perturbation associations by differential expression of gene following small molecule perturbation
Measurement: gene expression by L1000 assay

Increased expression (1000):
CDPF1, INPP1, POLD4, ABHD4, LRP10, BLCAP, CEBPZ, TIMP2, RFNG, P4HA2, CCDC92, DDB2, IGFBP3, H2BC21, H2BC12, NIT1, CPSF4, MINDY1, NOTCH1, MICALL1, DNAJB2, MVP, GPC1, SHC1, TERF2IP,
INTS3, DUSP14, EGR1, PSMB8, NUDT9, NPDC1, NFIL3, LCN2, ADGRG1, ASCC3, DFFA, LOXL1, NOL3, SKIC2, WDR7, RPS6KA1, STX4, IL4R, LSR, FBXL12, MLLT11, ABCB6, H2AC6, MMP2, ABCF3,
YPEL5, TMEM59, SPSB1, KIFBP, ZNF79, ATP11B, TIGAR, DRAP1, ZNF205, CNPY3, H1-2, RBM15B, KDM3A, UBE2Q1, PRKCQ, COL4A6, IFNAR1, RALB, RB1, VPS28, KLHL21, RIPK1, GADD45A, GPN2, SIN3B,
COL7A1, SCPEP1, CLPX, THSD1, RBKS, STAT1, ERCC5, ANKRA2, CDKN2B, NCF2, CTTN, TRIB1, SLC29A3, ANO10, COL17A1, GBA1, LRPAP1, CIAO3, BACE2, DDR1, GALE, AMDHD2, FOXJ3, TNIP1, SPEG,
ATP1B1, ZNF195, IER3, VEGFC, SNX13, BECN1, DYRK3, ETV7, CDIP1, CSNK1G1, CSNK1G3, KIF5C, MNT, CYCS, RSF1, ALDH7A1, GRN, RAB21, HSPBAP1, PLK3, SUPT7L, UBE2L6, PLP2, GABRE, CCNA1,
EMC7, RASAL2, TRIM22, TNFSF14, SLC4A1AP, E4F1, ROM1, CNPY4, HGS, CDKL3, CCDC57, TEAD3, TRIM13, TNFRSF12A, PRKCD, XCL1, STOM, ST18, SCAND1, SERPINE1, RING1, ALAS1, TNFSF9, PIK3CA, SLC27A3,
MAN2B1, PIGT, TRIM8, CYP4F11, MAN2C1, LAP3, PARP8, IPO13, HSF2BP, SLC25A16, XPC, OSGIN1, SYNPO, ACYP2, EIF4A2, CUX2, H2AC19, EPAS1, TENT4A, PRKAB2, GSDME, DHRS7, CRIPT, TRAPPC6A, CDCA4,
SAA2, ADO, TOMM34, MBD5, PROCR, MAP7D1, ZC3H12A, PHLDA3, ZBTB22, GNAI1, ID2, HEATR6, STIMATE, ZKSCAN4, SCRN3, DUSP6, GIPC1, SQSTM1, TWF2, BNC1, MCOLN1, SOCS2, ABCC10, KLHL36, SGCB,
ZMPSTE24, TREM2, BTG3, EFNA1, ZNF226, TESK1, WBP4, CLEC16A, ARAP1, CNKSR1, MSMB, METTL25B, ATPAF2, SEMA3F, SMAD3, TRMT61B, ZNF133, CPLANE1, LAMA5, FHIP2B, SLAMF8, NFE2L1, PCYT1A, SLC12A6, TGFB1I1,
KRT17, ANGPTL4, DNAJC3, ITGAV, MOSPD1, PNKP, PEX14, MBD1, FAM32A, SUPV3L1, HSD3B2, RABGGTA, TUBG2, MMP24-AS1-EDEM2, EHD2, VPS9D1, F8A2, FAM246A, FPGS, ADGRD2, RRAS, GAS6, JUP, LOC102724023, FUT1,
FRS2, NEFH, ARMCX4, UNC13A, YIPF4, KHDC4, AIFM2, CYP20A1, CIC, MUC13, ICAM5, GLRX, IRF9, CPLX3, SIL1, ADGRF1, KCNK3, CDH22, ZNF34, TMEM140, KDM5A, ABCD1, JAG1, PLCH2, LAMB3,
EPHA3, HSPB1, FSTL3, PIGV, TP53I3, CFB, GPATCH2L, VPS11, MAU2, UBE2A, RALGAPB, ZNF223, FEZ2, ZMAT3, SERINC1, HLA-E, MDM2, FERRY3, RAB33A, LPAR2, CES2, ITFG1, PMS2, EFNB1, KLHDC2,
CCL5, APBB2, LIMK2, GABARAPL1, GDI1, PPP1R13B, WASHC5, PAGE1, BARX1, TSC2, TFDP2, WDCP, S100A13, FABP2, ABCG1, RELB, EPN2, TINF2, ATP2C1, SMAD7, MAP3K11, NME8, FOSL2, HSPB6, MGRN1,
NSUN3, VSX1, RNF25, IST1, UBXN4, ORAI3, CCDC90B, ZSCAN26, SART1, APH1B, EGFR, ANXA8L1, FOXO4, NFKBIL1, PBXIP1, CYP11B2, GPR45, CTF1, KHDC1L, RGS16, COQ10B, THAP10, ZNF432, SP100, SETD1A,
PLEC, SSTR5, F11R, OPTN, TRAPPC13, CDK5RAP1, INPP5D, TRIT1, GBX2, MICALL2, TM4SF20, CORO7-PAM16, PRTN3, FDXR, KRT3, IL18RAP, ZNF646, PPP1R13L, POLH, STAM2, CGB8, PPP1R14D, GJB5, ANKRD40CL, PARP6,
SAMD14, MMAB, CCNL2, ZBTB40, PARP12, CALCRL, ELL2, MAF, QTMAN, DENND1B, PTPRR, IDUA, ZNF322, PHF1, DOK7, PTPN1, SLCO3A1, ROGDI, CLK3, ATP6V1E1, IQSEC3, GABRD, EDN2, BMPR1B, PXDC1,
TBC1D31, MMP1, CERS6, SPRED2, PPRC1, ARSA, ARID5A, EOGT, NAA60, HSPG2, ZMIZ1, AKAP8L, C1QB, ZNF580, ZSCAN9, SYF2, NOP10, PGM5, ZNF219, STEEP1, LMAN1L, METTL22, ZNF180, SORBS3, SNAI2,
USP27X, HCFC2, EED, LEPROTL1, SLC26A4, RRAGC, PMAIP1, CRX, SUPT6H, GPR87, RUSC2, RPS27L, CASP10, HOXD11, TMEM35B, CFLAR, KRT86, NBEA, ATP13A1, PLA2G15, TBC1D17, HSD17B3, DCAF13, SREBF1, NINJ1,
KIF26B, TMEM185B, HIF3A, TDP2, IL10RA, ASB7, STN1, TRPV6, BBC3, EPS8L2, PGPEP1, RNF113A, PPARD, GNL1, LTBP4, PLEKHO2, HTRA1, SLC10A3, KLK2, APOA4, CA4, PI4K2A, CASC3, WFS1, C1QL1,
CLCA2, ROBO3, KLHL20, FCER1G, TSPAN12, PLEK2, TLR3, SPATA7, SYT12, BNIP3L, CCND2, CDKN2A, BMPR2, NRBF2, YJU2B, CYTH2, GDAP1L1, NEUROG3, TRIM39-RPP21, PRMT8, QPCT, CTSD, NR2C2, XPO4, TACR2,
CAB39, OTULINL, LOC124904942, BMP1, BAG6, ZNG1A, SRP14, TBC1D2, PRSS21, CD177, PAFAH2, ZSWIM8, POLR3C, VPS37C, ATP6AP1, ACE, SEC24C, CCDC93, MMRN2, DRC11, ADGRL3, GSDMB, CLIC2, FGF12, ZFYVE26,
RAB38, LY6G5C, RND3, FBRS, MTCH1, HSD17B14, ARPIN-AP3S2, CHKB, AHNAK2, NVL, MEF2D, TCF15, CRELD1, MEAF6, CCPG1, SLC67A1, AUP1, TNS2, RIN1, KAT6A, CACNA1C, IQCC, MYH4, FILIP1L, ZNF804A,
COL4A5, ARL17B, VCPIP1, NLRP2B, WBP1L, GAL3ST4, GPATCH8, ZNF222, PIWIL2, YAP1, CBFA2T2, IL22RA1, PLPP1, GZMK, BAX, HLA-F, TMC7, BABAM2, CCRL2, SQOR, DNAJC28, PAGE4, SYNC, ZNF235, PAOX,
HPS5, ABCA1, OLFM4, ZCCHC10, TMEM127, PCDHA10, PTPRF, TOP6BL, GAA, ARAP2, H2AC7, GMPR, TMEM131, SH2D3A, DLGAP4, LMF1, ERMAP, WDR44, MAP4K3, CDC42EP3, H2BC9, SZT2, PHF21A, LPCAT4, CGRRF1,
CPM, DDX27, TRIM45, NOTCH4, ANO2, SDC4, EIF2B5, PFN2, GNA15, IL21R, FNDC3B, THBS3, TIMP1, MYO5A, RTP4, RHBDF1, IQSEC2, PRKX, MAP3K7CL, TNFAIP8L2-SCNM1, DOCK6, GRWD1, AHDC1, ZNF362, ETV2,
LOC124900275, PRRG2, MMP10, REX1BD, UBR4, DUSP11, PRDM1, MPHOSPH10, CEMP1, PTGS2, IFNGR1, LPAR3, PCDH17, PPCS, CARD9, TNFRSF21, VRTN, RIN2, AMOTL2, CHAMP1, FFAR3, UBXN7, DOHH, MAN2A1, TAX1BP3,
CCNH, ACOT13, PI4KB, AIPL1, ZBTB3, CYP17A1, ZNF821, SLFN12, CLCA1, H2BC4, ELAVL3, OSBPL3, MEP1A, MECOM, CCSER2, MTRF1, CNPPD1, VPS35L, UFM1, PPL, KDR, NACAD, PCDHGA5, NT5M, NBR1,
H2BC14, ELF4, PIAS3, REG1A, CAMK1D, SUGCT, FLT1, NXF3, MAPK8IP3, HSPB7, TAF2, NECAB3, ZNF224, MON1B, SERINC3, CCDC68, AIRIM, PPP1R2C, SSR4, TRAFD1, ZNF14, DHRS3, PCDH1, COX7A2, PDLIM7,
AAMDC, PGLYRP1, TMBIM1, ALOX15B, ZNF768, DEPP1, ZNF23, TTPA, CYP11B1, VEZT, LIN37, EFHC1, PHF20L1, ROBO4, APOE, ANXA4, ADAMDEC1, BAD, PNKD, TGM2, CRYGB, PLA2G4A, MMP24OS, GCNT3, NTN3,
MAFF, RAC2, SRCAP, RB1CC1, ZKSCAN3, ATP6V0B, CALCOCO1, ATRAID, JAG2, DNASE1L1, MED9, GHRH, TAX1BP1, FOLR3, HPSE, EXD3, CCNJL, ZNF532, GRK1, OPN1MW3, ZNF557, P2RX2, MMP28, NDUFA13, ZXDB,
RIC8A, IRX4, MKRN3, ZNF536, SAR1B, ZNF197, NEUROG1, ZFP36, ELP3, NECTIN2, TPH1, GLYR1, PSMB10, CAVIN1, ZNF141, MACO1, ZNF112, SLC22A17, CYP21A2, SLC52A1, IL15RA, HECTD3, ICAM4, CEACAM8, ZBED2,
TMEM259, ANKZF1, GNAT2, ADNP, NR5A1, DNAJB5, PCDHA9, ZFHX3, PSMB9, OPRD1, MORN1, ITM2B, TGFB1, NYNRIN, AP5Z1, BET1L, DYNC1I1, EGLN3, ZBED5, EPX, ARL15, CPTP, ZMYM5, KCNJ5, SNX15,
CRIM1, SPI1, ATG12, YEATS2, MAGEA8, CEBPB, TRAPPC14, SARM1, ASMT, CLBA1, ZNF225, TULP1, TRO, TNRC6B, BASP1, TBKBP1, FABP6, ITPKC, PGAP3, WHRN, OXSR1, YY1AP1, KDM6B, TNFRSF10B, CDH12,
KIRREL1, PPP1R2, TNFRSF13B, KRTAP5-3, GALR1, LAMC2, ZDHHC18, ZNF35, PSTPIP2, ITGA6, HSPB3, HUNK, GUCA2A, HLA-B, PRKAA1, MSRA, ERCC6, GZMA, ZNF45, MRPL33, CLCF1, CSRNP2, POLR3E, MED18, OSBPL2,
MUC2, STAT3, CLCN7, TPMT, H2BC6, NFU1, UBFD1, SCD5, ULK1, TCP11, ATG2A, PTPN4, ARL14, SSH3, BAK1, IFT140, FASN, ATG4A, KLF5, RNF139, INSIG2, TDRD7, DMTF1, AP4S1, NHLH2,
PCDH7, ZNF257, PDE1C, ZFP69B, SH3GLB1, MOGAT3, TBXA2R, SLC25A12, DMPK, NALF1, UBR2, BORCS6, MEIS2, EPB41L4A, RBPJ, LGALS3BP, ABCC3, BLVRA, NUP58, HCFC1R1, CAMSAP2, CD8A, KBTBD2, BCAM, PARP11,
DEFA4, HDAC7, ACKR3, EIF2B2, SLC9A3, INSL5, CRYBB1, WNT6, PARP4, IKZF1, EPS8L3, TMEM156, H2BC11, CREBL2, OSGEP, SBSPON, CLCN1, DCTN6, PIEZO2, MPV17, BTNL3, HMGCL, TUT1, FAT1, MFGE8,
CWH43, NUAK1, TDRD3, SP140, PFDN1, WIZ, NIPAL3, HOMER2, PSMB4, APOBR, TSPAN1, OPA3, SDK2, TBX5, ZNF155, CDK20, PIGG, SCNN1A, GNAT1, MC3R, PGAP1, ZNF12, NCOA6, STON1, DERL1,
PSKH1, TAS2R9, SMUG1, MYF5, ENTPD2, THUMPD2, TRIM31, FZD5, LDOC1, WNT4, ORC4, PEX19, NME7, ATG9A, PLA2G4C, TAF1B, UGGT1, ASB1, GDF3, ZNF254, TRIAP1, CXCR6, ZNF10, PLVAP, BBS4,
TCIRG1, DNM2, ACP3, TEX13A, CD55, TEX11, MLLT1, SAMD9, GABRA3, POMGNT1, VSIG10, HIF1A, IL2, PPM1D, KDM5C, TLE6, POU3F4, DOK4, SEMA3D, SDF2, RBCK1, CMTR1, TCP11L1, MAP3K4, ASTE1

Decreased expression (759):
LDHD, PLK1, IARS2, PSMG1, LBR, RPIA, PYCR1, TCTN1, RFC2, UBE2C, CDC20, MELK, SUV39H1, MYBL2, CDKN1B, EIF4EBP1, POLE2, ICAM3, PSRC1, CCNA2, STMN1, CDC25B, BIRC5, CDK1, ZW10,
TLCD3A, NT5DC2, MYC, PLEKHJ1, NUP85, TOP2A, HMGCS1, FGFR4, HAT1, CCNB2, G3BP1, USP6NL, PCBD1, CDC6, GINS2, MRPS2, ETFB, AURKB, TCERG1, CDK4, BLMH, ASF1B, MIS18A, SLC7A5, PHGDH,
HACD3, PGM1, ACAA1, ENOPH1, CCNB1, MAD2L1, SLC5A6, CHEK2, TMEM97, USP1, CDCA3, CD320, CHAF1B, HMGCR, UBE2S, HMMR, PAFAH1B3, C5, EXO1, DAZAP1, TPX2, POLR2I, EPB41L2, CENPA, CDC45,
HADH, PBK, BZW2, DCK, B4GAT1, TRIP13, DSCC1, PECR, MCM10, CCNF, PIMREG, KIF4A, AKR7A2, HMGB2, ALDOC, DONSON, POLR1A, NEK2, PCK2, SPC25, TEDC2, HEATR1, DLGAP5, MTHFD1, KIF11,
FEN1, GCSH, YKT6, ARF5, CEP55, HMGA2, ABCD3, TFDP1, DHFR, CNDP2, TM9SF3, NUP133, KIF15, CDKN3, ASPM, DBF4, COPS7A, FDFT1, HERPUD1, CDK2, CDT1, LSM6, NCAPG2, TBC1D10C, TIMM9,
LMNB1, RACGAP1, KIF14, TK1, PTGES3, DAG1, PXMP2, GET1, SOAT2, AZGP1, PGRMC1, NCAPH, TIMELESS, RBM14-RBM4, PRPF4, MCM5, AURKA, IFRD2, POLK, HMG20B, PAICS, POLE, CHAF1A, SHCBP1, MCM7,
UNG, FOXM1, LSM3, FBXO5, ANXA6, BLM, SHMT1, SPDL1, HNRNPA2B1, MRPL12, SLC25A10, CHEK1, PIK3R4, PRC1, TROAP, ERO1A, MTHFD2, TACC3, PROS1, GLDC, NEIL3, TMPO, ENO1, MDH2, NUP93,
FANCI, SRSF9, GFUS, KIFC1, UGDH, CAMKK2, NCK2, SCCPDH, SRMS, KPNA2, WEE1, POLD1, MID1IP1, RFC3, AARS1, CTSL, PUS1, GAMT, PEBP1, ERCC6L, TMED2, MLEC, MPZL1, GLB1L2, PLK4,
SLC2A6, TDP1, FZD7, PPIF, BRCA1, PCCB, SHMT2, GCH1, ALG6, KIF18A, AASDHPPT, NCAPD3, ARL6IP1, PMPCA, ICMT, HNRNPA3, CENPM, OIP5, HNRNPAB, COBL, GDPD5, MPHOSPH9, ATAD2, CDCA8, SKA1,
HNRNPM, XPO1, UXT, GPN3, GSTM5, RRM1, LARS1, NUCB2, SPDEF, HNRNPF, PLPBP, SEPHS1, ISOC1, NHP2, ILK, AKR1D1, SSRP1, NOP16, ANKRD28, SMC4, RAI1, ADISSP, HDAC6, SIPA1L1, HNRNPD,
EXOSC9, MKI67, RFC5, HSPD1, NELFB, LSM5, PTP4A2, SNRNP25, UCHL5, RPS5, BTBD2, IMPA2, TXNDC5, RFWD3, SNRPA, LSM7, NDC1, WASF3, ECT2, TIMM13, XPOT, MCM4, CXCL12, SMPD2, GATM,
SLC27A5, PARPBP, ANAPC15, DHRS2, SSBP1, MAN1A1, LOC102724594, GDI2, MCUB, ALDH8A1, GTSE1, URB2, POP7, SMARCC1, KIF18B, TIPIN, MTCH2, POLR1G, DPM2, DEPDC1, NUDT1, OAT, FLT3, TAF4B, TUBG1,
TIMM10, SLC1A4, HMGB1, DTL, EIF4H, DTYMK, LOC124907782, RAN, GGCT, ELAVL1, ARPC1A, SPAG5, MCRS1, CKS2, DCPS, NUP62, RTRAF, ZWINT, SEH1L, ELOVL2, IMPDH1, SDF2L1, CLIC4, LIME1, H2AZ1,
DHTKD1, SLC2A4RG, PAXIP1, BSPRY, TTK, EFHD2, ARL6IP4, LRRC20, VCAN, RPS4Y1, ZNF83, ABCE1, OAZ1, CASP7, SDHB, NENF, MARCKSL1, DDAH1, CHL1, ZDHHC6, CENPN, SFXN1, CHRNA5, ANAPC5, ACO1,
KIF2C, TSPYL1, DHX29, CHPT1, PRPF38B, SERBP1, POP5, VTI1B, CYBA, BCL7B, MARCO, CARHSP1, RPN1, MRPL23, NUP37, GRK6, TOP2B, SRSF3, SELL, POLA2, PSAT1, PPM1H, SPAG4, CASP8AP2, POLA1,
AP1AR, CDO1, NPM3, STOML2, PTTG1, PDE4B, PDLIM2, CSE1L, PARP1, STT3A, FIRRM, INCENP, ADD3, GAR1, AFG3L2, FBL, GPSM2, FIS1, NUP88, FKBP3, MSH6, WRAP53, DDX54, DDX3Y, SLC37A4,
SNRPF, VASH2, RPL36AL, GLRX5, LSM8, TP53RK, ARPP21, MPST, PTER, RBM3, PRPF39, UBE2G2, DENND10, NUP43, BHMT, LYPLA1, LSM4, MEX3D, EIF4ENIF1, TAF1A, ARHGAP19, APPL1, MRPL16, HJURP, CAPRIN1,
TARDBP, RPP30, DDX46, POLE3, AGMAT, DENR, DCPH1, HMCES, KHK, UBE2N, ACSM2A, SIAH2, ASNS, TCOF1, DDIT4, PDIA5, WASHC4, PSME1, SERPIND1, EMC9, DNMT3B, BORA, GINS1, GINS3, IRX5,
CWF19L1, TUBB6, KLK12, ALDH1A1, RNF167, GMDS, POLD2, CADPS2, UBE2NL, RNF130, BCL7C, PSMA3, H2AX, PUS7, LOC102724652, S100B, MCMBP, PHYH, GALK1, THOP1, FTCD, CTRB2, PRPS2, KCTD11, NFYB,
SORL1, SH3D19, TATDN2, MAP3K1, TNFAIP6, ITGB3BP, TUBB2A, TAF15, HSPA14, GSTM2, PDS5A, PSMC3IP, RNF38, ROPN1B, CKAP5, UROS, MAP4K4, PPP2R5D, SLC27A2, SEC23A, ATP1A4, TOMM22, AIDA, HOXB9, TRAK2,
ABHD11, CENPE, HNRNPDL, UTP20, MLLT10, CELA3A, SNRPD3, CENPS-CORT, SLC2A2, HSD17B11, AACS, PCOLCE, NEK4, E2F1, MYL9, SLC35F2, PRR7, VRK1, DNMT1, MRPL19, RASSF1, SMCO4, DPYSL2, KRCC1, PPID,
LAS1L, SIK2, SAP30, IFT81, PNN, CLINT1, PRDX1, TMEM183A, SMARCD2, GGH, CHI3L2, RAD54L, HSPBP1, PGAP2, SRSF1, PADI2, LOC124906748, PPIH, MOCS2, AQP4, NPR2, IFT56, EIF4A1, ZNF106, TMED10,
EPRS1, CPED1, GNAI2, MAT2A, TMA16, ORC6, SLC25A40, PHLPP1, CAND1, TRAIP, NABP2, NUP210, ALAD, CYP2C18, SLC43A1, EPHA1, MRPS7, SH2B2, PLCB3, DPAGT1, CDC7, NCAPD2, ANK3, RLIG1, IL36RN,
DNAAF2, WDR18, CPNE3, PAH, RXYLT1, SERPINA6, SF3B3, ZNF107, RRM2, URM1, CBFB, RPA3, PCYT2, FANCG, DNAJC15, DHRS4, DCTD, SERPINC1, MCTS1, HLF, SESN1, XPNPEP1, U2SURP, TRIM66, RBBP7,
CLIP2, SIGMAR1, PTEN, GCAT, TMPRSS11E, TUBB4B, FAM216A, GLYAT, BUB1, EIF2D, GMPPB, MMP3, CPOX, CORO1C, COL6A3, BUD23, PRPF31, SCARB1, FAM3C, DIP2C, ARHGAP11A, FGF1, ETNK2, PSMC3, SLC35A1,
CRTAP, UBR7, SLC5A2, HMGN1, STIL, ZNF217, MLANA, RABEPK, IDH2, HOXA10-HOXA9, ANP32E, TXLNG, ISOC2, AGXT, CDC25A, EML4, MSMO1, DIABLO, RAD51, SNRPE, TMEM109, XRCC6, BCLAF1, CANX, ELF5,
AKR7A3, SRSF2, PRKAR2B, MRPS33, NOAZFP, NUDT21, PRR5, RMI1, BFSP2, CXCL5, ERBB3, TESC, PRODH2, SNRPD2, SNRNP40, RBM25, ZCCHC8, R3HDM2, KIF20B, OSBPL8, ATP6V1B2, FMO1, PLG, NASP, ANP32B,
DUT, ADI1, TBC1D4, PPP1CC, NAE1, KIF22, NOLC1, LCK, CEP85, RFC4, CHMP6, STEAP1, TRA2B, DDN, EIF4E, GATA4, SET, SYT2, QTRT2, CLDN15, OXCT1, PRSS58, ECHS1, REXO4, LOC112694756,
ARF1, MAT1A, PLEKHB1, SPRR2B, SLC6A1, GAS7, NUP205, NLE1, GYPC, DHCR7, ACADM, THG1L, CCNG1, SS18L2, DCXR, HBQ1, CER1, SLC25A1, PCDH9, LOC128031832, EREG, FBF1, BAZ1B, GDF5, DNA2,
ACTA1, KIF23, DEK, MEGF9, TEAD4, NLRX1, NID2, AXIN1, FANCC, POLR2L, NRGN, ECI2, SOX5, GTF2H5, MRPS34, FBXO41, ACSM3, FOXRED2, CDK5R1, NUBPL, UBXN8, AGPAT5, CLDN10, GPM6B, UGP2,
NUP54, PRMT1, QDPR, PES1, HIP1, CENPX, DDX51, ASRGL1, MRPL3

Gene list: CRCGN008_HEPG2_24H:C24
mitoxantrone 0.63 um perturbation at 24 h in HEPG2 (Carcinogenome)
